Organism: Homo sapiens
Source: Enrichr library LINCS L1000 Chem Pert
Set type: genes differentially expressed after treatment with a drug or compound
Resource: https://clue.io/

Up-regulated or higher (144):
HES1 CD59 IRF9 ITGA3 CHGB LBH SELENBP1 WDR45 PLCB4 HOXA10 HPGD HBP1 SLC25A6 PDLIM5 DUSP4 TFPI HDAC6 SEZ6L2 CCNG2 GLS KRT18 CSGALNACT1 YIPF3 MAGED2 SLC38A2
SLC2A10 MAGED1 INPP4B YPEL5 IRS2 FZD7 FOXO4 HSD17B11 TARP RARRES1 CDKN1B MAOA CTSA RGS5 GOLGA8B WBP2 SFTPA2 GSDMB MARCHF8 EIF4B H2AC6 TXNIP CDKN2A MZF1 RBKS
TIMP1 IGBP1 SNHG32 DHRS3 SLC1A1 GCC2 S100P DYNLT3 XYLT1 MAGEA3 GOLGB1 DIAPH2 SFTPB ZSWIM8 KLHL24 HGSNAT COL4A1 ATRX NEAT1 NET1 SND1 PRSS23 H2BC5 LOC100506168 PTGS2
KIZ ATP9A ST6GALNAC2 LAMA3 SPSB3 CDKN1A NBR1 ERBB2 KRT7 OGT HLA-E AGR2 PDK4 SPON2 SULF1 PIK3IP1 TFF1 IFNAR1 CST1 ETV1 BAZ2B ITGB5 ANXA3 TIPARP SLC35E2B
CEACAM6 AKAP9 MAGEA6 CDK19 KRT19 BASP1 RASGRP1 KRT8 CEACAM5 CD55 FBN2 RND3 N4BP2L2 CCN2 PXDN CSNK1D RTN2 CDIPT SLC12A2 KCNN4 TNFRSF21 AMIGO2 LETMD1 WNK1 SGK1
SOX4 MARF1 CCDC92 PRKCQ LXN MLPH PKD1P1 TOX TRAM1 ERGIC3 CALCOCO1 PBXIP1 TPP1 GFPT1 NOP53 IDS KLF5 WSB1 NPIPA1

Down-regulated or lower (129):
- ABCC5 (ATP binding cassette subfamily C member 5)
- AEBP1 (AE binding protein 1)
- AK4 (adenylate kinase 4)
- AKR1C2 (aldo-keto reductase family 1 member C2)
- AKR1C3 (aldo-keto reductase family 1 member C3)
- ANP32E (acidic nuclear phosphoprotein 32 family member E)
- AP1S2 (adaptor related protein complex 1 subunit sigma 2)
- APOC3 (apolipoprotein C3)
- ASF1A (anti-silencing function 1A histone chaperone)
- ATAD2 (ATPase family AAA domain containing 2)
- BAG2 (BAG cochaperone 2)
- BARD1 (BRCA1 associated RING domain 1)
- BHLHE40 (basic helix-loop-helix family member e40)
- BNIP3 (BCL2 interacting protein 3)
- CACYBP (calcyclin binding protein)
- CCNA2 (cyclin A2)
- CCNE2 (cyclin E2)
- CDC123 (cell division cycle 123)
- CDC25A (cell division cycle 25A)
- CDC42 (cell division cycle 42)
- CDC6 (cell division cycle 6)
- CDK2 (cyclin dependent kinase 2)
- CENPU (centromere protein U)
- CKS1B (CDC28 protein kinase regulatory subunit 1B)
- CMC2 (C-X9-C motif containing 2)
- CXCL14 (C-X-C motif chemokine ligand 14)
- CXCR4 (C-X-C motif chemokine receptor 4)
- DBF4 (DBF4-CDC7 kinase regulatory subunit)
- DBI (diazepam binding inhibitor, acyl-CoA binding protein)
- DHCR7 (7-dehydrocholesterol reductase)
- DHFR (dihydrofolate reductase)
- DTL (denticleless E3 ubiquitin protein ligase adapter)
- EBP (EBP cholestenol delta-isomerase)
- EIF5A (eukaryotic translation initiation factor 5A)
- ELOVL6 (ELOVL fatty acid elongase 6)
- ENO1 (enolase 1)
- FABP1 (fatty acid binding protein 1)
- FABP5 (fatty acid binding protein 5)
- FAH (fumarylacetoacetate hydrolase)
- FAM162A (family with sequence similarity 162 member A)
- FASN (fatty acid synthase)
- FEN1 (flap structure-specific endonuclease 1)
- FGFR3 (fibroblast growth factor receptor 3)
- FH (fumarate hydratase)
- FOSL1 (FOS like 1, AP-1 transcription factor subunit)
- GGCT (gamma-glutamylcyclotransferase)
- GINS1 (GINS complex subunit 1)
- GINS2 (GINS complex subunit 2)
- GLRX2 (glutaredoxin 2)
- GPI (glucose-6-phosphate isomerase)
- GPM6B (glycoprotein M6B)
- HADH (hydroxyacyl-CoA dehydrogenase)
- HAT1 (histone acetyltransferase 1)
- HELLS (helicase, lymphoid specific)
- HERC5 (HECT and RLD domain containing E3 ubiquitin protein ligase 5)
- HIGD1A (HIG1 hypoxia inducible domain family member 1A)
- HPRT1 (hypoxanthine phosphoribosyltransferase 1)
- HSPA14 (heat shock protein family A (Hsp70) member 14)
- IFI44 (interferon induced protein 44)
- IFI44L (interferon induced protein 44 like)
- IFIT1 (interferon induced protein with tetratricopeptide repeats 1)
- IL13RA2 (interleukin 13 receptor subunit alpha 2)
- IMPA2 (inositol monophosphatase 2)
- INSIG1 (insulin induced gene 1)
- KCTD12 (potassium channel tetramerization domain containing 12)
- LAPTM4B (lysosomal protein transmembrane 4 beta)
- LSM4 (LSM4 homolog, U6 small nuclear RNA and mRNA degradation associated)
- MAD2L1 (mitotic arrest deficient 2 like 1)
- MCM10 (minichromosome maintenance 10 replication initiation factor)
- MCM3 (minichromosome maintenance complex component 3)
- MCM4 (minichromosome maintenance complex component 4)
- MCM5 (minichromosome maintenance complex component 5)
- MCM6 (minichromosome maintenance complex component 6)
- MELK (maternal embryonic leucine zipper kinase)
- MLLT11 (MLLT11 transcription factor 7 cofactor)
- MMP1 (matrix metallopeptidase 1)
- MMP3 (matrix metallopeptidase 3)
- MRPL13 (mitochondrial ribosomal protein L13)
- MYBL2 (MYB proto-oncogene like 2)
- NFATC3 (nuclear factor of activated T cells 3)
- NUDT1 (nudix hydrolase 1)
- PAICS (phosphoribosylaminoimidazole carboxylase and phosphoribosylaminoimidazolesuccinocarboxamide synthase)
- PAK1IP1 (PAK1 interacting protein 1)
- PBK (PDZ binding kinase)
- PCNA (proliferating cell nuclear antigen)
- PCOLCE2 (procollagen C-endopeptidase enhancer 2)
- PDSS1 (decaprenyl diphosphate synthase subunit 1)
- PFKP (phosphofructokinase, platelet)
- PIK3R1 (phosphoinositide-3-kinase regulatory subunit 1)
- PIR (pirin)
- PLOD2 (procollagen-lysine,2-oxoglutarate 5-dioxygenase 2)
- POLE3 (DNA polymerase epsilon 3, accessory subunit)
- POLR2D (RNA polymerase II subunit D)
- PRIM1 (DNA primase subunit 1)
- PSMC3IP (PSMC3 interacting protein)
- PSMD14 (proteasome 26S subunit, non-ATPase 14)
- PSMD4 (proteasome 26S subunit ubiquitin receptor, non-ATPase 4)
- PSMG1 (proteasome assembly chaperone 1)
- QDPR (quinoid dihydropteridine reductase)
- RAD51 (RAD51 recombinase)
- RFC2 (replication factor C subunit 2)
- RFC3 (replication factor C subunit 3)
- RIOX2 (ribosomal oxygenase 2)
- RPA3 (replication protein A3)
- RPP38 (ribonuclease P/MRP subunit p38)
- RRM2 (ribonucleotide reductase regulatory subunit M2)
- RRS1 (regulator of ribosome synthesis 1)
- S100A9 (S100 calcium binding protein A9)
- SAC3D1 (SAC3 domain containing 1)
- SCARB1 (scavenger receptor class B member 1)
- SCD (stearoyl-CoA desaturase)
- SDHAF3 (succinate dehydrogenase complex assembly factor 3)
- SEPHS1 (selenophosphate synthetase 1)
- SHCBP1 (SHC binding and spindle associated 1)
- SLC16A3 (solute carrier family 16 member 3)
- SNRNP25 (small nuclear ribonucleoprotein U11/U12 subunit 25)
- TACC3 (transforming acidic coiled-coil containing protein 3)
- TFDP1 (transcription factor Dp-1)
- TFRC (transferrin receptor)
- TIPIN (TIMELESS interacting protein)
- TMPO (thymopoietin)
- TRIP13 (thyroid hormone receptor interactor 13)
- TUBB6 (tubulin beta 6 class V)
- TUBG1 (tubulin gamma 1)
- TXNDC9 (thioredoxin domain containing 9)
- TYMS (thymidylate synthetase)
- UCHL1 (ubiquitin C-terminal hydrolase L1)
- USP14 (ubiquitin specific peptidase 14)
- VRK1 (VRK serine/threonine kinase 1)

Gene list: LJP005 PC3 24H-GSK-1059615-3.33
